Organism: Homo sapiens
Source: Enrichr library LINCS L1000 Chem Pert
Set type: genes differentially expressed after treatment with a drug or compound
Resource: https://clue.io/

Up-regulated or higher (87):
- ADD3 (adducin 3)
- ALDH1A3 (aldehyde dehydrogenase 1 family member A3)
- ALDOC (aldolase, fructose-bisphosphate C)
- ANXA1 (annexin A1)
- AOC1 (amine oxidase copper containing 1)
- ASAH1 (N-acylsphingosine amidohydrolase 1)
- ASPH (aspartate beta-hydroxylase)
- ATP6V0E2 (ATPase H+ transporting V0 subunit e2)
- BCHE (butyrylcholinesterase)
- C1orf54 (chromosome 1 open reading frame 54)
- CALD1 (caldesmon 1)
- CASP1 (caspase 1)
- CAV2 (caveolin 2)
- CD302 (CD302 molecule)
- CD44 (CD44 molecule (IN blood group))
- CD81 (CD81 molecule)
- CES1 (carboxylesterase 1)
- COTL1 (coactosin like F-actin binding protein 1)
- CP (ceruloplasmin)
- CTSB (cathepsin B)
- CYBB (cytochrome b-245 beta chain)
- ECM1 (extracellular matrix protein 1)
- EFNB2 (ephrin B2)
- EGFL6 (EGF like domain multiple 6)
- EIF5A (eukaryotic translation initiation factor 5A)
- EMP1 (epithelial membrane protein 1)
- EPHX1 (epoxide hydrolase 1)
- FOLR1 (folate receptor alpha)
- FOSB (FosB proto-oncogene, AP-1 transcription factor subunit)
- GBP1 (guanylate binding protein 1)
- GM2A (ganglioside GM2 activator)
- GNG10 (G protein subunit gamma 10)
- GPNMB (glycoprotein nmb)
- GPX1 (glutathione peroxidase 1)
- GSTA4 (glutathione S-transferase alpha 4)
- GSTP1 (glutathione S-transferase pi 1)
- HLA-DPA1 (major histocompatibility complex, class II, DP alpha 1)
- ID4 (inhibitor of DNA binding 4)
- IFI16 (interferon gamma inducible protein 16)
- IFITM1 (interferon induced transmembrane protein 1)
- IGFBP7 (insulin like growth factor binding protein 7)
- IL6ST (interleukin 6 cytokine family signal transducer)
- KCNMA1 (potassium calcium-activated channel subfamily M alpha 1)
- LDHB (lactate dehydrogenase B)
- LGMN (legumain)
- LIMCH1 (LIM and calponin homology domains 1)
- MAOA (monoamine oxidase A)
- MAP2K5 (mitogen-activated protein kinase kinase 5)
- MAP4K4 (mitogen-activated protein kinase kinase kinase kinase 4)
- MET (MET proto-oncogene, receptor tyrosine kinase)
- MSN (moesin)
- MT1E (metallothionein 1E)
- MT1F (metallothionein 1F)
- MXRA7 (matrix remodeling associated 7)
- NDRG1 (N-myc downstream regulated 1)
- NEFL (neurofilament light chain)
- NRIP3 (nuclear receptor interacting protein 3)
- PAK6 (p21 (RAC1) activated kinase 6)
- PCDH17 (protocadherin 17)
- PELI2 (pellino E3 ubiquitin protein ligase family member 2)
- PLS3 (plastin 3)
- PNMA2 (PNMA family member 2)
- PRKACB (protein kinase cAMP-activated catalytic subunit beta)
- PTGS1 (prostaglandin-endoperoxide synthase 1)
- RAMP1 (receptor activity modifying protein 1)
- REEP1 (receptor accessory protein 1)
- SAT1 (spermidine/spermine N1-acetyltransferase 1)
- SCG5 (secretogranin V)
- SCNN1A (sodium channel epithelial 1 subunit alpha)
- SCPEP1 (serine carboxypeptidase 1)
- SERPINF1 (serpin family F member 1)
- SKP1 (S-phase kinase associated protein 1)
- SLC4A4 (solute carrier family 4 member 4)
- SNAP25 (synaptosome associated protein 25)
- SPARC (secreted protein acidic and cysteine rich)
- STC1 (stanniocalcin 1)
- STEAP1 (STEAP family member 1)
- STK38L (serine/threonine kinase 38 like)
- TFPI2 (tissue factor pathway inhibitor 2)
- TIMP3 (TIMP metallopeptidase inhibitor 3)
- TKTL1 (transketolase like 1)
- TLR4 (toll like receptor 4)
- TMEM176B (transmembrane protein 176B)
- TMEM47 (transmembrane protein 47)
- TSPAN12 (tetraspanin 12)
- TSPAN7 (tetraspanin 7)
- XAF1 (XIAP associated factor 1)

Down-regulated or lower (61):
MYB, DDIT4, APEX1, E2F8, CCNA2, MPO, DLK1, CDKN1B, MAPK6, ZNF217, SORL1, CYP1B1, HSPA1A, SOX4, JCHAIN, HSPA6, SOCS1, ATAD2, CDCA4, KRT23, TACSTD2, ADNP, MYBL1, CDC25A, CENPA,
TFRC, H2BC8, SLC38A2, NRIP1, NFKBIA, SUV39H1, ADO, DBF4, IDI1, HSPH1, LTF, TLE1, CCNF, ARMCX2, MELK, ZFP36L2, IER3, NOL11, JADE2, MCM10, IGFBP4, XBP1, RPP38, GATA3, TIMM9,
IGF1R, AURKA, PARP2, TFAP2C, USP1, CD24, HSPA8, NET1, DNAJB1, ELP1, MYC

Gene set: LJP006 MCF7 24H-mitoxantrone-10
